CPC006 U937 6H-BRD-K71726959-122.55
Homo sapiens, Enrichr library LINCS L1000 Chem Pert

Set type: genes differentially expressed after treatment with a drug or compound
Resource: https://clue.io/

Up-regulated or higher (129):
BTBD7, DPT, RTN3, CLCN4, ALPK1, ICAM1, EDEM3, CBFA2T2, VAMP1, IGFBP1, NFIB, DENR, AKTIP, CEP68, EXOSC4, IFNW1, FBXO7, CADM4, NOX4, ZNF329, IDH3A, HNRNPA3, ING1, FTSJ1, CROCCP3,
INF2, IDH3B, ALG12, HMGA2, CH25H, MPP3, NR0B2, SHTN1, GCLC, TIMP3, RELB, KCNK5, CPA2, FRMPD4, TCTN1, TM4SF1, CLU, NPAS2, CMAS, PID1, CCND3, TBC1D1, COX7C, CAPG, LY75,
FBLN2, AKR1A1, C2orf72, KCNA10, F5, PGAM1, FRZB, RBCK1, NRXN2, COPS7B, PLCB3, PPIA, IFNA14, KCNA2, ACOX1, COPZ1, FBXO21, NALF2, EPS8L2, TJAP1, DDX31, MIA2, MARS1, CCL17, KAT6B,
IMPDH1, KDELR2, PRKCI, ACAA2, DEFB1, P2RY2, CALY, IPPK, PDE4DIP, APOOL, HOXB8, KRT38, KIF17, EI24, HRH3, PRKG1, PRKX, C2orf68, NOX1, INSRR, OR10J1, PRR14, ABHD6, TAF4, NR3C1,
PHC1, ASAP2, IL16, P2RY14, BRD3OS, IL27RA, PEA15, AAGAB, ENDOU, HACL2, DAPK1, SYNRG, FSD1, MTMR1, KCNMA1, DTX2, PPFIBP2, HIC2, KCND3, ENSA, ZNF451, MPZL1, KAT8, IGFALS, OGT,
DCAF11, CALU, TM9SF1, TMPRSS3

Down-regulated or lower (103):
HSPH1, SLC3A2, ATF7IP, RAB11B, DLAT, CASP6, ABHD2, CNTN2, PLXDC1, PIK3C3, PPP2R3C, AKR1C1, ARF1, AQP1, NRG1, NRAS, ANGPTL2, PLP1, SEC61A2, CAPRIN1, STX1A, MTERF3, TSPAN3, AK2, CDT1,
OSGIN1, BECN1, TNFRSF4, AKR1D1, ANKRD36BP2, ICAM3, SLC22A1, IER3, ATXN7L1, CAST, PSMA7, COG7, RBPJ, SNTB2, FKBP4, CLEC16A, HLA-DQB1, UTP25, SESN1, BCAR3, RPL18, ELN, GATA3, GABRR2, DENND5B,
CLN5, CAPNS1, ZNF821, PAX8, HCG4, CHMP6, H2BC8, MTMR2, EDNRA, CLDN7, PDHX, PLXNA1, SIKE1, YJU2, ASGR2, ADAMTS2, ARRB2, EHD2, ASIC2, ACAT1, FAM13A, SASH3, BCR, TXNRD2, EPB41L2,
APEH, ZNF586, FUT3, SPPL2B, BCL7A, FBP2, RECK, SPINK2, SYDE1, KLHL21, IGHM, BRCA2, PCM1, PPIL2, SOX11, AGL, GABRA4, SSTR3, EML3, ACTB, FBXW4P1, PLS3, BLVRA, BABAM2, HMG20B,
CCNF, PRG4, ATP6V1D
